Organism: Mus musculus
Source: Enrichr library Drug Perturbations from GEO
Set type: genes differentially expressed after treatment with a drug or compound
Resource: http://www.ncbi.nlm.nih.gov/geo/

Up-regulated or higher (327):
Spns3, Lmx1a, Retn, Mecom, AU022297, Aurkc, Hoxa3, Nlrp9a, 9930031P18Rik, Prl2c3, Slc2a9, Tal2, Sox5os1, Micall2, Smpd4, Nrp1, Hpca, 9030607L02Rik, Cd300lf, Hoxb1, Pmepa1, Gm9900, Cr2, Dusp5, Coro2a,
Lgi4, Adgre5, Dglucy, Opn1sw, Pacsin1, Aoc3, Cklf, Vsir, Tiaf2, Zscan20, H2-Q8, Ccdc88b, C430042M11Rik, Fbp1, Crygb, Epor, Cracdl, Nlrp9c, Brsk1, Slc43a1, Dkk4, Enpp4, Gm13032, Dok4, Oxnad1,
1700028I16Rik, Myrf, A230091C14Rik, Cyp2b9, Hoxb5os, Ptf1a, Ppbp, C030014O09Rik, Hivep3, Ak7, Stac2, Rps6ka4, Rhcg, Tmem191, 4933416I08Rik, Porcn, Fyb1, Dlgap3, C79557, Prrt3, B430316J06Rik, Slc15a1, Ptges, Gys1, C80120,
Hoxb5, Agbl3, Ackr1, Ptgr3, Cpvl, Gimap6, Tle6, Zan, Foxn4, Popdc3, Hbegf, Cxcr4, Stra6, Pim1, Krt20, Greb1l, Kdm6b, Gm15050, Bmp10, D9Ertd241e, Ajap1, Ppp1r18, Tcp11, Nrip1, Trpv4,
Asprv1, AU022320, Hsd3b1, Islr2, Irag2, Mall, Tspan9, D3Ertd108e, Chd5, Gm13262, Magea4, Nexn, Bhlhe40, Rxrg, Drc2, Klhdc8a, Rgma, Tmtc1, Clgn, 1700018F24Rik, Chd7, Lhx4, D8Ertd51e, Pdgfrb, Abca4,
Slfn5, Mmp10, Prss50, Sox13, Afap1l1, C030026M15Rik, Ino80dos, Xylb, Acp5, Ankrd44, Rec8, Rhobtb1, Tmem181b-ps, Fgfr4, Cdc25b, Krtap8-1, Alpk3, Clec14a, 4930473M17Rik, Sox3, Rtbdn, H2-T23, Dleu7, Chia1, Atp11b,
Camk2n1, Man2a1, Gabarapl2, GM19322, Rhd, Cidea, Cd5, Meltf, Btn1a1, Robo4, Trim56, Clps, Dhrs3, Cbln3, Gja4, Gm11149, Gm14634, Elavl3, Cyp26a1, Wdpcp, Aif1l, Pcdha10, Gca, Cfap161, Camk1,
4833447P13Rik, Hpcal1, BC048679, Lamc3, Proser2, Ly6f, Rapgef3, Actn2, Sipa1, 4933430H16Rik, Ppdpf, Chrna5, Plekha6, AU022332, C79999, Nyap1, Sorcs2, Gfra1, Slc6a1, Hoxb8, Epgn, Ski, Ltbp3, 1700120C14Rik, Foxp1,
Hoxb2, Uroc1, Krt6b, Tnfrsf13c, 6030487A22Rik, Cd72, H2-T13, Kcnh1, C030013D06Rik, Myrip, Arg1, Aqp3, Abcg4, Pmp22, Nt5e, Tamalin, Zfp503, A230065C20Rik, Hoxb6, Tpbpb, Meis2, Hic1, Mmp20, Ier5l, 1700031F05Rik,
Snai1, 1700007J10Rik, S1pr2, Ksr1, Nags, Pptc7, Adgra2, Hoxa2, Psors1c2, Itpr3, Fstl3, Muc1, Pbx2, Plekhs1, Ncmap, H2-Q7, 4930408O17Rik, Colec11, Iqgap3, Lrat, Rdh16, Ido1, Slc16a2, Hoxa4, Trim7,
Tex13a, Hoxa1, Foxa1, Pdp2, Shld1, Figla, Gm4793, Oprk1, Dchs1, Sts, Pgpep1, Hoxa5, Slc17a7, A930026I22Rik, Rbp1, Cdx1, Lhx2, Ifna1, Prss46, Kit, Sult4a1, Uba1y, Tshz1, Tcerg1l, Csn3,
S1pr5, Trim30b, LOC100502777, Baiap2l1, Zfyve28, Stra8, Krtap10-4, Lipc, Map3k8, Coro1b, Spi16, Col13a1, Por, Radil, Dock6, Ccdc171, AA511254, Pcnx2, Zmym3, Dlx6os2, Ackr3, Inhbb, Rarb, Smyd4, Ighg1,
D130009B15Rik, Cotl1, Hoxb4, 9130019P16Rik, Cd37, Pigk, Gm19313, MGC7817, Ccdc92b, 1600012P17Rik, 4930505O19Rik, Fgf2os, Prtn3, Sema4g, Hoxb3, Gm13889, Otop2, Gjb1, Smad6, LOC100503966, Irak2, Thrsp, Gcm1, AA409587, Irf5,
3100003L13Rik, 4931406H21Rik

Down-regulated or lower (273):
1110006E14RIK, 1700085D22Rik, 1700097N02Rik, 2610008E11Rik, 4930519F16Rik, 4930526L06Rik, 4933402D24Rik, 4933424C08Rik, 4933425D22Rik, 5730510P18Rik, 5830408B19Rik, 6720475J19Rik, 7030407E18Rik, 9130230N09Rik, 9330118A15Rik, 9830004L10Rik, A230103L15Rik, A330033J07Rik, AA409016, AA645497, Aass, Abca1, Abhd15, Acyp2, Adam26a,
Ahr, AI836737, Aldh1a2, Alg13, Alox15, Alyreffm10, Ankrd34b, Apela, Arhgdib, Arhgef3, Armcx1, Armcx3, Arrb1, Arsa, Ascl2, Atp10a, AU014678, AU020094, B130021B11Rik, B330016D10Rik, B3gnt2, B3gnt5, BC100530, Bhlhe22, Bnc2,
Btla, C230037L18Rik, C81001, Ca13, Cachd1, Calca, Calhm5, Cbx4, Ccdc116, Ccn4, Cd34, Cdh2, Cdh9, Cdhr1, Cdkn1c, Cdo1, Cdx4, Cfap91, Cited2, Cldn1, Clnk, Clvs2, Colec12, Cox7b2, Cyp7b1,
Cysltr1, D2Ertd173e, Dab1, Dapp1, Dep1, Dnah7a, Dock10, Dppa3, Efnb2, Ehhadh, Eid1, Elovl2, En1, Ephx2, F2rl1, Fam169b, Fancd2os, Fetub, Fgfbp1, Foxd3, Fras1, Fst, Fstl1, Ftx, Gabrb3,
Galr2, Gap43, Gjb3, Gjb4, Gjb5, Glis3, Glod5, Glrx, Gm11346, Gm16233, Gm16386, Gm4274, Gm6658, Gm8267, Gm9776, Gng2, Gpr160, Gtf2a1l, Hck, Hdac9, Hsd11b2, Id4, Igfbp3, Il2rg, Ildr1,
Insm1, Insyn2b, Irak3, Irx2, Itga1, Kbtbd3, Kcnj3, Kcnt2, Kctd12, Kctd12b, Klf15, Krt19, Krtdap, Lingo3, LOC100504708, Lpar4, Lpl, Lrig3, Lrrc31, Lrrk2, Lurap1l, Lypd6, Mafb, Mageb16, Magohb,
Map10, Map2, Map2k6, Mapre3, Marveld2, Mcf2, Mdfic, Mex3b, Mfap3l, Mgst1, Mir100hg, Mir1949, Morc1, Ms4a10, Ms4a4d, Msc, Msrb2, Myb, Nmi, Nap1l2, Napepld, Nefl, Neurod1, Neurog3, Nkx2-2,
Nnat, Myc, Oas2, Otx2, Panct2, Pcolce2, Pcyt1b, Pde1b, Pdgfc, Pdgfrl, Pdha2, Pdlim2, Pdzph1, Penk, Pgap4, Pik3r3, Pim2, Pkia, Pla2g4e, Ccn3, Pmaip1, Pou4f2, Prickle1, Prom1, Prss35,
Psma8, Ptger4, Ptgs2, Qpct, Rasa3, Rbm43, Relb, Rerg, Rhpn2, Rnase4, Rnf182, Ror1, Rtkn2, Rtn1, Sall1, Scn3a, Sema3c, Sfrp1, Sfrp2, Sh3gl2, She, Slc18b1, Slc25a31, Slc25a32, Slc27a2,
Slc35d3, Slc35f3, Slc6a15, Slco4c1, Slco5a1, Smarca1, Sned1, Sox11, Sp3os, St6gal2, Stk26, Synpo2l, Syt4, Tal1, Tbl1xr1, Tdrd12, Tesk2, Tex15, Tgfb2, Thbd, Tmem47, Tnfsf11, Tox3, Tram1l1, Trh,
Trim13, Trim2, Tspan5, Tubb2a-ps2, Tubb3, Tyro3, Uchl1, Vegfc, Vgll3, Vim, Vwc2, Wdr5b, Wls, Zfp141, Zfp365, Zfp386, Zfp42, Zfp454, Zfp711, Zfp819, Zfp90, Zfp935, Zmat4

Gene list: All-trans retinoic acid DB00755 mouse GSE31280 sample 2460
Study: GSE31280
